# Simvastatin-160 uM in DMSO-Rat-Primary rat hepatocytes-1d

Organism: Rattus norvegicus
Source: Enrichr library DrugMatrix
Set type: genes differentially expressed in rat or human cells and tissues after a compound
Resource: https://ntp.niehs.nih.gov/drugmatrix/

Up-regulated or higher (262):
Etfb, Rcl1, Ldha, Acp2, Rarres2, Adora3, Prph, Acox1, Pold4, RGD1565157, Ube2b, Dgat2, Resf1, Serpina3m, Cyp3a23-3a1, Ssna1, Pbld1, Gk, Acy1, Olig1, Psmb10, Mvk, Selenbp1, Tmem256, Mgst1,
Fads1, Cpb2, Ddi2, Csde1, Srrm2, Znrf1, Churc1, Ugp2, Eif3a, Lamp1, Glod5, Plg, Hmgcs1, Srsf5, Asgr1, Gclm, Gnai3, Acaa2, Fkbp11, Cxcl1, Stap2, Cpne3, Ldhal1, C9, Cd302,
Ubqln1, C4bpb, Cyp2c6, Anp32a, Aox1, Slc40a1, Vtn, Creg1, Nt5e, Gypc, Serpina3n, Lman1, Ywhah, Adora1, Echs1, Tubb4b, Ppp2ca, Gstp1, Crot, Rnf10, Acadvl, Hpn, Il6st, Haao, P4hb,
Srsf11, Ube2g2, Insig2, Nsa2, Dhrs3, Nf1, Herpud1, Scn4a, Sox4, Pdia5, Ppfibp1, Pgap2, Gstm1, Gsta3, Ptgr1, Adh1c, Tbca, Mpnd, Tsku, Ahcy, Clcc1, Cd1d1, Hmga2, Hmgcr, C4bpa, Araf,
Slc39a4, Akr1c14, Hao2, Chst10, Glyatl2, Mag, Psme1, Cp, Cebpd, Adtrp, Cfi, Apoc1, Mterf4, Retsat, Popdc2, Serp1, Capn15, Idi1, Cth, Akr7a3, Bnip3l, Oxr1, Creld2, Copz1, Trrap,
Gc, Tat, Cd2ap, Wfdc2, Orm1, Acaa1b, Atp5mc3, Ctsc, Sert1, Eef1b2, Cmbl, Yme1l1, Tubb5, Nlgn2, Ddx24, Hspa8, Fgb, Slc22a18, Ugdh, Khk, Hp, Lcn2, Pon1, Rpl39, Mpp1,
Rps11, Nop53, Fam111a, Tmem176a, Hnrnpk, Mif, Acly, Cideb, Apoa1, Klf6, Inhbe, G0s2, Zfp36l1, Acads, HSD3B, Pigr, Kdelr1, Cyb5a, Nfib, Ugt2b15, Ubxn6, Nsdhl, C3, Pnpla2, Hcfc1r1,
Alcam, Hrg, Psma4, Lamp2, Med1, Rbis, Tacr1, Cxxc5, Stard10, Prelid1, Sumo3, Plbd2, Pdk4, Dnajc3, Gda, Eef2, Osgin1, Sorbs2, Adam15, Lurap1l, Slc27a2, Rhoa, C13h1orf115, Glul, Pmvk,
Ube2e2, Gsta2, Wbp1l, Pgk1, Copb2, Tmed9, Decr1, Ddx6, Ehhadh, Sc5d, Tmem205, Txnip, Tcea3, Slc38a3, Msmo1, Gstt3, Psmb7, Snw1, F5, Nipsnap3a, Clcn1, Acsl1, Phb2, Banf1, Rpl12,
Hacl1, Serpina3c, Pah, Ybx1, Hadhb, Atp2b1, Macrod1, Mxd4, Slc4a4, Smad5, Cyp51, Abcb11, Selenop, Bckdhb, Plpp3, Psme2, Fth1, Gdi2, Vegfa, Fabp1, Canx, Gadd45a, Cyp2a2, Baat, Npm1,
Csad, Sf3b2, Adipor2, Akr1d1, Esd, Pgrmc1, Sod2, Cxcl9, Serping1, Hspa5, Col18a1

Down-regulated or lower (338):
Abhd17c Abhd2 Acadm Acd Acta1 Acta2 Adm Adss2 Agrn Akr1a1 Alb Ankrd13c Anxa5 Aopep Ap2m1 Apoa2 Apoe Arf4 Arfrp1 Arhgef7 Arl2bp Arl8b Armc10 Atp5f1c Atp5f1d
Atp5mc1 Atp5mc2 Atp5pb Atp5po Atp6ap2 Atp6v0b Atp6v1a Atp6v1f Avpr1a Bag2 Bag3 Bex3 Bri3 Brox Bsg Btf3 Btg3 Bzw1 C1qbp C2 Ca3 Calm2 Carhsp1 Cav1 Cavin3
Ccl2 Ccn2 Cd276 Cd63 Cdc42 Cdc50a Cdipt Cdr2 Cfl1 Chordc1 Ciapin1 Cib1 Ckap5 Clp1 Clta Clu Cnih4 Cnn1 Cnn2 Cnn3 Coa5 Col4a5 Commd8 Cox19 Cox5a
Cr1l Crb3 Cryab Cstb Cuta Cycs Cyp2c22 Ddx39a Ddx42 Ddx50 Degs1 Dennd5a Dio3 Dis3l Dlat Dnttip2 Dot1l Dpagt1 Dpp4 Dsp Dstn Dus1l Dusp2 Dync1i2 Dynll1
Echdc2 Eif2s1 Eif2s2 Eif3g Eif4ebp1 Emc10 Emc3 Erp29 Esam Ethe1 Fads3 Fam120a Fam98a Farsb Fermt2 Fhl2 Fkbp1a Flna Fnbp4 Gabarap Gask1b Gbe1 Glmp Gnb1 Gpm6a
Gpnmb Gpx2 Grhpr Gtf2b Gusb Hbs1l Hexa Hmgn1 Hmox1 Hprt1 Hsbp1 Hspb8 Hspbp1 Hypk Ifrd1 Ilk Irak1 Itih3 Itpa Jagn1 Jtb Kank1 Kansl2 Kat2b Kcna2
Klc1 Pnp Kpna3 Laptm4b Lgals3 Lmbrd1 Lmcd1 LOC120101643 LOC685548 Lsm5 Lypla2 Macroh2a1 Maob Marcksl1 Mat2b Mbd3 Mdh2 Memo1 Mfge8 Mfn1 Mgat3 Micos10 Mpc1 Mrpl17 Mrpl28
Mrpl53 Mrps30 Mtarc2 Myadm Myh9 Nap1l4 Ndel1 Ndrg1 Ndufaf8 Ndufb11 Ndufb8 Nedd8 Nek7 Ninj1 Nipsnap1 Nme2 Nme3 Npc2 Nr0b2 Nudt21 Osbp P2rx7 Papss2 Pawr Pdlim1
Pdlim5 Pecr Pfdn1 Pfdn5 Pgam1 Pgap6 Pigu Pitpnb Pitrm1 Pkp2 Plaat3 Plpbp Pls3 Poglut1 Polr2g Ppa1 Ppp2cb Ppp2r1b Ppp3ca Ppp4r1 Prdx1 Prdx2 Prkar1a Psma2 Psma6
Psmb2 Psmb4 Psmc1 Psmd2 Ptpn11 Ptpn21 Pts Pttg1ip Puf60 Rab11fip5 Rab5if Rack1 Raly Ran Rbm17 Rbm8a Rbp1 Rbpms2 Rexo2 RGD1561181 Rheb Rhog Rnase4 Rnasek Rnf128
Rnpep Rpl10 Rpl23 Rpl29 Rpl32 Rpl6 Rps10 Rps15 Rps17 Rps19 Rps20 Rps3a Rps5 Rps7-ps20 Rps8 Rraga Rras2 Rrp7a S100a16 S100b Sdhb Sdhd Sec11a Selenoh Selenow
Serpina10 Serpinb9 Sh3bgr Skap2 Skic8 Slc25a3 Slc31a2 Slc38a4 Slc3a2 Sms Snn Snrpel1 Sod1 Spns1 Spp2 Sqor Srm Stk10 Stmn1 Sub1 Swi5 Tagln Tagln2 Tceal9 Tes
Tgm2 Timcc Tln1 Tm4sf4 Tmbim6 Tmed10 Tmem43 Tmem50a Tmem9b Tmod3 Tnfrsf12a Tnip1 Tns1 Tpm4 Tpt1 Trak2 Tsc22d1 Tspan12 Tspan3 Tspan31 Ttyh3 Tuba1b Txndc12 Ube2j2 Ube2z
UGT1A6 Uqcc2 Uqcrh Usp14 Usp33 Vps29 Wdr1 Wdr36 Xpo7 Xylb Yipf5 Yrdc Zdhhc16
